LY-2584702 (tosylate salt)_C32
Homo sapiens, Harmonizome dataset Tahoe Therapeutics Tahoe 100M Perturbation Atlas

LY-2584702 (tosylate salt) perturbation in C32 cell line (Tahoe Therapeutics)

Set type: drug perturbation
Association: gene-drug perturbation associations by differential expression of gene following drug perturbation
Measurement: gene expression by RNA-seq

Increased expression (100):
- IGFBP3 (insulin like growth factor binding protein 3)
- HIVEP3 (HIVEP zinc finger 3)
- FMN1 (formin 1)
- GPC6 (glypican 6)
- MT2A (metallothionein 2A)
- NAMPT (nicotinamide phosphoribosyltransferase)
- IFRD1 (interferon related developmental regulator 1)
- FMNL2 (formin like 2)
- ABTB2 (ankyrin repeat and BTB domain containing 2)
- UBE2H (ubiquitin conjugating enzyme E2 H)
- ESYT2 (extended synaptotagmin 2)
- KDM3A (lysine demethylase 3A)
- MCL1 (MCL1 apoptosis regulator, BCL2 family member)
- LEF1 (lymphoid enhancer binding factor 1)
- PPFIBP1 (PPFIB scaffold protein 1)
- VCL (vinculin)
- FN1 (fibronectin 1)
- TANC1 (tetratricopeptide repeat, ankyrin repeat and coiled-coil containing 1)
- GLS2 (glutaminase 2)
- DSCAM (DS cell adhesion molecule)
- MDM2 (MDM2 proto-oncogene)
- UBR5 (ubiquitin protein ligase E3 component n-recognin 5)
- MYH9 (myosin heavy chain 9)
- SAMD4A (sterile alpha motif domain containing 4A)
- SPRED1 (sprouty related EVH1 domain containing 1)
- PTPN12 (protein tyrosine phosphatase non-receptor type 12)
- SLC5A3 (solute carrier family 5 member 3)
- ARIH1 (ariadne RBR E3 ubiquitin protein ligase 1)
- MRTFA (myocardin related transcription factor A)
- COPA (coat protein complex I subunit alpha)
- CDC73 (cell division cycle 73)
- ABL2 (ABL proto-oncogene 2, non-receptor tyrosine kinase)
- CTNND1 (catenin delta 1)
- ACTN1 (actinin alpha 1)
- VMP1 (vacuole membrane protein 1)
- COG5 (component of oligomeric golgi complex 5)
- EFR3B (EFR3 homolog B)
- STAT3 (signal transducer and activator of transcription 3)
- PITPNC1 (phosphatidylinositol transfer protein cytoplasmic 1)
- SSBP3 (single stranded DNA binding protein 3)
- INTS6 (integrator complex subunit 6)
- NAV2 (neuron navigator 2)
- KHDRBS3 (KH RNA binding domain containing, signal transduction associated 3)
- AFDN (afadin, adherens junction formation factor)
- CEMIP2 (cell migration inducing hyaluronidase 2)
- ZNF292 (zinc finger protein 292)
- ATP2B4 (ATPase plasma membrane Ca2+ transporting 4)
- ZYX (zyxin)
- INPP5F (inositol polyphosphate-5-phosphatase F)
- SRGAP2 (SLIT-ROBO Rho GTPase activating protein 2)
- PRELID2 (PRELI domain containing 2)
- CCNL1 (cyclin L1)
- ERRFI1 (ERBB receptor feedback inhibitor 1)
- PUM1 (pumilio RNA binding family member 1)
- RASA3 (RAS p21 protein activator 3)
- EGLN1 (egl-9 family hypoxia inducible factor 1)
- PAN3 (poly(A) specific ribonuclease subunit PAN3)
- ARRDC3 (arrestin domain containing 3)
- EEF1A1 (eukaryotic translation elongation factor 1 alpha 1)
- CLIC4 (CLIC family member 4)
- SRPK2 (SRSF protein kinase 2)
- ZSWIM6 (zinc finger SWIM-type containing 6)
- SERINC1 (serine incorporator 1)
- PPP1R15A (protein phosphatase 1 regulatory subunit 15A)
- TMEM178B (transmembrane protein 178B)
- PAX3 (paired box 3)
- FBXO32 (F-box protein 32)
- JUN (Jun proto-oncogene, AP-1 transcription factor subunit)
- RBM33 (RNA binding motif protein 33)
- CHST11 (carbohydrate sulfotransferase 11)
- ADM (adrenomedullin)
- TLE4 (TLE family member 4, transcriptional corepressor)
- HIVEP2 (HIVEP zinc finger 2)
- ANXA2 (annexin A2)
- PTPRJ (protein tyrosine phosphatase receptor type J)
- SND1 (staphylococcal nuclease and tudor domain containing 1)
- TNNC1 (troponin C1, slow skeletal and cardiac type)
- RHEB (Ras homolog, mTORC1 binding)
- EPS8 (EGFR pathway substrate 8, signaling adaptor)
- RNASE12 (ribonuclease A family member 12 (inactive))
- PPFIA4 (PPFI scaffold protein A4)
- WSB1 (WD repeat and SOCS box containing 1)
- PEAK1 (pseudopodium enriched atypical kinase 1)
- HBP1 (HMG-box transcription factor 1)
- APP (amyloid beta precursor protein)
- PI15 (peptidase inhibitor 15)
- EMP1 (epithelial membrane protein 1)
- NAP1L1 (nucleosome assembly protein 1 like 1)
- FOXJ3 (forkhead box J3)
- SPTBN1 (spectrin beta, non-erythrocytic 1)
- SLC2A3 (solute carrier family 2 member 3)
- EFCAB13 (EF-hand calcium binding domain 13)
- ELL2 (elongation factor for RNA polymerase II 2)
- OGA (O-GlcNAcase)
- PIK3R3 (phosphoinositide-3-kinase regulatory subunit 3)
- DCAF8 (DDB1 and CUL4 associated factor 8)
- NEK7 (NIMA related kinase 7)
- HNRNPA2B1 (heterogeneous nuclear ribonucleoprotein A2/B1)
- LPP (LIM domain containing preferred translocation partner in lipoma)
- PTPRG (protein tyrosine phosphatase receptor type G)

Decreased expression (100):
- NLGN1 (neuroligin 1)
- GAPDH (glyceraldehyde-3-phosphate dehydrogenase)
- IMMP2L (inner mitochondrial membrane peptidase subunit 2)
- VIM (vimentin)
- HSP90B1 (heat shock protein 90 beta family member 1)
- SCD (stearoyl-CoA desaturase)
- DCT (dopachrome tautomerase)
- MAGI2 (membrane associated guanylate kinase, WW and PDZ domain containing 2)
- PDIA3 (protein disulfide isomerase family A member 3)
- IGFBP5 (insulin like growth factor binding protein 5)
- AKAP12 (A-kinase anchoring protein 12)
- SERPINE2 (serpin family E member 2)
- CENPF (centromere protein F)
- HSPA5 (heat shock protein family A (Hsp70) member 5)
- P4HB (prolyl 4-hydroxylase subunit beta)
- TRIM2 (tripartite motif containing 2)
- INSIG1 (insulin induced gene 1)
- CALD1 (caldesmon 1)
- TAGLN2 (transgelin 2)
- TMSB10 (thymosin beta 10)
- POTEF (POTE ankyrin domain family member F)
- ENO1 (enolase 1)
- GDF15 (growth differentiation factor 15)
- PKM (pyruvate kinase M1/2)
- MAML3 (mastermind like transcriptional coactivator 3)
- S100A6 (S100 calcium binding protein A6)
- HSP90AB1 (heat shock protein 90 alpha family class B member 1)
- TMEM123 (transmembrane protein 123)
- PLIN2 (perilipin 2)
- EHBP1 (EH domain binding protein 1)
- TAX1BP1 (Tax1 binding protein 1)
- MARCKS (myristoylated alanine rich protein kinase C substrate)
- KTN1 (kinectin 1)
- HLA-B (major histocompatibility complex, class I, B)
- ZNF704 (zinc finger protein 704)
- CDK14 (cyclin dependent kinase 14)
- SCFD2 (sec1 family domain containing 2)
- HILPDA (hypoxia inducible lipid droplet associated)
- LOC102724023 (glutamine amidotransferase class 1 domain containing 3B)
- PDIA4 (protein disulfide isomerase family A member 4)
- GNAS (GNAS complex locus)
- MTDH (metadherin)
- TIMP3 (TIMP metallopeptidase inhibitor 3)
- SNTB1 (syntrophin beta 1)
- NAV3 (neuron navigator 3)
- PTPRD (protein tyrosine phosphatase receptor type D)
- CD74 (CD74 molecule)
- TANC2 (tetratricopeptide repeat, ankyrin repeat and coiled-coil containing 2)
- LINGO2 (leucine rich repeat and Ig domain containing 2)
- RFX7 (regulatory factor X7)
- CANX (calnexin)
- CTTNBP2 (cortactin binding protein 2)
- MACROD2 (mono-ADP ribosylhydrolase 2)
- MDGA2 (MAM domain containing glycosylphosphatidylinositol anchor 2)
- TNFRSF19 (TNF receptor superfamily member 19)
- OXR1 (oxidation resistance 1)
- HSP90AA1 (heat shock protein 90 alpha family class A member 1)
- HSPB1 (heat shock protein family B (small) member 1)
- TMTC2 (transmembrane O-mannosyltransferase targeting cadherins 2)
- VGF (VGF nerve growth factor inducible)
- PRKRIP1 (PRKR interacting protein 1)
- NAV1 (neuron navigator 1)
- VDAC1 (voltage dependent anion channel 1)
- NUCKS1 (nuclear casein kinase and cyclin dependent kinase substrate 1)
- RBMS3 (RNA binding motif single stranded interacting protein 3)
- AKAP9 (A-kinase anchoring protein 9)
- ARID1B (AT-rich interaction domain 1B)
- FTL (ferritin light chain)
- PHLDA1 (pleckstrin homology like domain family A member 1)
- MMP16 (matrix metallopeptidase 16)
- S100A9 (S100 calcium binding protein A9)
- PTMA (prothymosin alpha)
- FRMD4A (FERM domain containing 4A)
- PGK1 (phosphoglycerate kinase 1)
- LRAT (lecithin retinol acyltransferase)
- ASPH (aspartate beta-hydroxylase)
- CYB5R3 (cytochrome b5 reductase 3)
- PFN1 (profilin 1)
- TAC4 (tachykinin precursor 4)
- CUX1 (cut like homeobox 1)
- CAV1 (caveolin 1)
- FAM162A (family with sequence similarity 162 member A)
- MTHFD1L (methylenetetrahydrofolate dehydrogenase (NADP+ dependent) 1 like)
- CTSD (cathepsin D)
- PTMS (parathymosin)
- IFITM3 (interferon induced transmembrane protein 3)
- IGFBP7 (insulin like growth factor binding protein 7)
- ACLY (ATP citrate lyase)
- RNF24 (ring finger protein 24)
- ENO2 (enolase 2)
- HMGB1 (high mobility group box 1)
- ACTG1 (actin gamma 1)
- CLMN (calmin)
- CNOT2 (CCR4-NOT transcription complex subunit 2)
- LDHA (lactate dehydrogenase A)
- CALM1 (calmodulin 1)
- RPLP1 (ribosomal protein lateral stalk subunit P1)
- SPARC (secreted protein acidic and cysteine rich)
- ARPC2 (actin related protein 2/3 complex subunit 2)
- KIRREL1 (kirre like nephrin family adhesion molecule 1)
